9hr amitriptyline
Rattus norvegicus, Enrichr library TG GATES 2020

Set type: genes differentially expressed in rat or human cells and tissues after a compound
Resource: https://toxico.nibiohn.go.jp/english/

Genes (82):
Abcc3, Acer2, Agpat2, Ak4, Aldh1a1, ALDR5, Bcl6b, Caprin2, Ccnd1, Cd14, Cdc50b, Chka, Cpb1, Cux2, Cyp2j3, Cyp7a1, Cyp8b1, Emc9, Enpp4, Fam89a, Fzd4, Gck, Gsta3, Hamp, Herc3,
Il6st, Leng1, LOC100912602, LOC100912622, LOC102550606, Lox, Ly75, Mcm6, Mdfic, Mllt3, Mmp14, Mpeg1, Mt2, Nampt, Nceh1, Nek1, Nox4, Nqo1, Nusap1, Obp3, P2ry2, Pabpc1l2a, Pde4b, Pdlim2, Pla2g12a,
Ppp2r1b, Prlr, Prss32, Pttg1, Rab30, Rab40b, Retsat, Rgs16, Rt1-ec2, Rtn4, S1pr1, Scnn1a, Sgms1, Slc44a4, Slc6a6, Slc7a5, Sltm, Sult2a6, Tead1, Tfrc, Tle1, Tmem144, Tnfaip2, Trim24, Ttc8,
Ugt2b1, Ugt2b34l1, Vav2, Vldlr, Xk, Zfp426, Zmynd19
